Organism: Homo sapiens
Source: Harmonizome dataset LINCS L1000 CMAP CRISPR Knockout Consensus Signatures
Set type: gene perturbation
Association: gene-gene associations by differential expression of gene A following perturbation of gene B
Measurement: gene expression by L1000 assay

Increased expression (249):
TFPI2, NNMT, KRT14, C3, NUPR1, PRAME, KRT5, NIBAN1, MMP7, GNG11, GRB7, FTH1, TGM2, IFI44L, HERC6, ABCC4, AQP3, NSDHL, EPCAM, NMU, CSTA, LAMP3, STEAP1, PLA1A, PLAAT4,
GPNMB, GPX3, ISG15, QPCT, VWF, GNAS, FABP4, LTF, SLPI, AQP1, CYP4B1, CHMP4A, KRT19, S100A2, CCL19, MAGEA3, IFI44, MLPH, IFIT1, IL7R, UTP14A, ACP5, G0S2, CLCA2, UBE2L6,
MX1, MDK, MXRA7, S100A8, GALNT11, TSPYL5, DEGS1, CHRDL1, LY6E, HSPA1A, HERC5, GYPC, TBC1D31, BIRC3, AHNAK2, OAS1, CFB, VAMP8, KYNU, SPINT2, NME4, YTHDF1, RNASE6, RAMP1, HOPX,
H2BC12, TCN1, GIMAP4, DSP, NBL1, FXYD5, SRGN, EIF5A, ACKR1, IFI16, CD52, NXN, ATP6V1F, ACP3, KMO, RUNX3, CRISP3, RSAD2, CEACAM6, RGS1, ITM2A, KRT15, GSTP1, CD34, COL7A1,
CXCL14, AREG, PKP1, NEU1, PRSS8, MAF, SPON2, TSPAN4, KLK11, LPAR6, TFPT, GIMAP6, ATP5F1E, SRD5A1, SFRP1, HCRT, PFDN5, LAMB1, TACSTD2, SRPX, PSMF1, SORD, A2M, NDUFS8, BCHE,
DEFB1, OAS2, FXYD2, FXYD3, FAM50A, SLC3A1, GPX1, USP18, LUM, CTSW, EDNRA, TFPI, UBXN1, CLDN5, SELL, ADIRF, MLLT11, SSR4, PARP12, TAPBP, DNAJB1, CCL20, RAB13, TIMP1, UROD,
KRT17, PERP, LCN2, NUSAP1, ETFB, YARS1, ALOX5AP, LSM5, FGG, CHMP2A, LEF1, SYNM, APOBEC3G, TNFAIP3, NPC2, APOD, PMEPA1, CD3D, H2BC5, NDUFB7, LAMB3, SP110, TRAPPC2L, C1QA, IGFBP6,
CD7, CPA3, CCL5, STX4, PDLIM4, HLA-DMB, NDUFB2, KRT18, IFI6, CD69, CD96, FIS1, IRF7, NPR1, NELFCD, NDUFA3, HMGA1, GUCY1A1, NR0B1, ZBTB16, YPEL5, TYROBP, TGFBI, DDX60, PDZK1IP1,
ATP9A, CD1C, KLK3, ATP6V0E2, ATP6AP1, NPEPL1, MAZ, AMDHD2, CLGN, AP2S1, IL1RN, CH25H, EEF1D, UFC1, PGAP3, COA3, LGALS2, C1orf115, PSMB8, TAX1BP3, ITK, CHI3L1, FYB1, TP53TG1, EHF,
ASCC2, KCNJ16, FOLR1, JUP, NPTXR, SNHG32, RETREG3, ZGPAT, FKBP4, CCL17, RGCC, GABARAPL1, SNF8, SPR, MAFB, S100A9, MAGED1, CRISPLD2, ALDH1A3, LXN, LCK, PCGF2, IFIH1, APOL1

Decreased expression (249):
SELENOP, PCNA, RTN2, ENPP2, CD9, SDC2, HACD3, CHD7, SUPV3L1, TNS3, SMC1A, PEG3, DCUN1D4, SPRY2, PXDN, SNX7, SYNJ2, HSPA13, ACKR3, FUT8, CEMIP, SPEN, SATB2, NREP, MYL1,
DLK1, ACTC1, UGT2B17, ACTA1, EFHD1, RAB11FIP1, GATM, HNMT, CHMP2B, MYL11, KRT23, NPTN, SLC38A1, DYNLT3, CELF2, SEPTIN10, KRAS, KLHL41, SLC16A1, SLC27A2, KIF14, GAB2, CLIC5, PHACTR2, FNDC3B,
SRSF1, OLFML2A, ELP1, PJA2, TCF7L2, CLDND1, ARPP19, DDX21, SGPP1, CADM1, DCPH1, MYBPC1, FERMT1, TTN, PBX3, TNNC2, ZMYM2, ARMC1, PRDX3, CKM, BEX1, PSD3, ACADM, SLC39A6, DACH1,
MAPK6, CA2, IPO5, RHOB, CXCL12, PGAM1, TSPAN7, FAM3C, FABP1, ABHD17B, ABAT, CCDC47, UBE2D1, DNAJB6, TNNI1, EIF5, TCF7L1, CHRNA1, KIF1B, GPR88, AGPAT5, CSRP3, SNTB1, CLCA4, MAN2A1,
PLS1, RAB2A, TACC1, HMGB1, RHOBTB3, SACS, LRRC8D, EXOC5, TNC, CCNA2, HEPH, SLN, TUBB2B, TAGLN, CDO1, ACAT1, SNX5, DMD, CDC50A, ATP2A2, SLC26A3, PTBP2, HMGCS2, PUS7, TFDP1,
SPIN1, ADAM10, PON3, CCL14, MRPS28, EMC2, ENPP4, EIF6, CCNG2, ABCD3, ATP8B4, SNHG14, ETS1, TLK2, HIP1, GLUD2, COL9A3, RTN4, SERPINI1, ADCY9, CLCA1, RMND1, NFE2L2, ERBB4, DPP8,
DUT, XPO7, CDH17, RNF13, ATXN1, PYGM, PTPRK, SMPDL3A, PCK1, ID2, VPS35, MNAT1, SUCLA2, DLG1, ZMIZ1, UGT2B15, NID1, ACAA2, NOX1, RAD23B, PLPP3, GSTA1, RABGGTB, BPNT2, TPM3,
HOMER3, GUCY2C, NCOA2, KBTBD11, SUN1, TASOR2, TBC1D9, FBN2, GSAP, SLC39A14, VSNL1, ZNF665, DMXL2, AKAP1, GOLM1, SLC25A24, COQ8A, ATP10B, SIRT3, PAXBP1, CENPE, TPD52, SLC12A2, DIXDC1, FRS2,
RPS6KA5, NBPF10, NCAM1, EIF2AK3, TMEM176B, MYOT, H2AX, ATP2A1, MYL2, DHFR, AMOTL2, ENO3, NECTIN3, GAS1, HYOU1, ALDH7A1, PRKAR1A, PAH, PPM1D, HSPB7, SYNE3, NEK3, NOL11, CHD9, AQP8,
ADSS2, GNA13, DNAJC6, CCN2, CREB3L2, KCTD5, ERLIN2, WEE1, SPTSSA, SMAD4, ITGA8, SLC35A5, SULT1B1, NAT1, ANXA5, PHLDA1, ATP13A3, HHEX, CBX1, PLS3, MAP7, UBE2J1, ANGPTL2, TKTL1

Set: FDX1
ferredoxin 1. This gene encodes a small iron-sulfur protein that transfers electrons from NADPH through ferredoxin reductase to mitochondrial cytochrome P450, involved in steroid, vitamin D, and bile acid metabolism. Pseudogenes of this functional gene are found on chromosomes 20 and 21. [provided by RefSeq, Aug 2011] (NCBI Entrez Gene Database, 2230)
Link: https://ncbi.nlm.nih.gov/gene/2230
